Organism: Homo sapiens
Source: Harmonizome dataset LINCS L1000 CMAP Chemical Perturbation Consensus Signatures
Set type: small molecule perturbation
Association: gene-small molecule associations by differential expression of gene following small molecule perturbation
Measurement: gene expression by L1000 assay

Increased expression (239):
TSC22D3 PPP1R15A HERPUD1 KLF4 NFIL3 DNAJB9 HYOU1 MXD1 EIF4EBP1 NEFM KLHL21 CDK2AP2 NPC1 INSIG1 PDIA4 CD79A HSPA6 SLC1A4 DYRK3 BTG1 MAFF CEBPG ATF3 HMGCS1 HSPA5
SEL1L3 UPP1 NEU1 BAMBI HBP1 KRT75 HLA-A CDKN2D CHAC1 SPSB1 MKNK2 HDAC5 CLCN6 WBP2 IL36RN BAG3 DDX49 TRIB3 PBXIP1 LDLR PER1 NDEL1 ASNS IDI1 IRF7
ERP44 KLHL24 CEBPB NR4A3 CARS1 DHCR7 PTPRE HSPA13 JUND IL33R UBE2H DDIT4 P4HB MTMR14 DUSP10 DNAJC3 WIPI1 PMM1 HMGCR CHMP2A TNFSF9 PRNP XBP1 BCL6 SYF2
ITGB3 SEL1L SIAH2 PLEKHM1 TUBA1A ELMO1 CSF2 AKAP17A LIPG ZNF394 DUSP8 APBB1IP KLF6 GOT1 EIF2AK3 CD55 YPEL5 SPIB BUD31 CBX4 MZB1 SREBF2 SDF2L1 KDM6B LGALS4
DDOST MANF DNAJB4 KRT9 NUCB2 SERPINB2 TUFT1 SPAG9 CSF1 RND3 TRIB1 DEFA6 NGFR LAX1 ZBTB43 RIOK3 PELI2 TXNIP CHIC2 NUPR1 KCNK10 TSPYL2 SYBU L1CAM RGS2
TIAM1 ATG2A LARP6 EDEM1 GSN MAP1LC3B SPACA9 ZNF473 RAB8B P2RX1 PHYHIP RNMT RHOB MVD FAM117A NCF1C STX3 GEM MEF2D KIAA0513 HBEGF RHBDF2 RPL9 PLAUR ICAM1
PTPN1 TLE3 HSP90B1 SPATA2L SAT1 RASGRP2 HLA-B CCNG2 RAB11FIP1 MMP1 SLC1A5 ARK2N LSS SPTLC2 RPLP2 FICD PSAP KRT34 GLRX MARK4 BBC3 LY9 VRK3 THBD OAZ1
COPE LAMTOR2 NDRG4 LIN37 ELL IFI6 SIK1 PAPSS2 SQLE KCNG1 JMJD6 MBNL2 TAC3 IRS2 SPINT2 SARS1 SSR4 STX11 CDC34 STIP1 DUSP5 IFT20 RAB4B GLA BACH1
P4HA2 CLK3 OSER1 PNP MSMO1 NSDHL RAC2 DLK1 PELI1 PTK2B HLA-E WHR1 GH2 CDK5R2 UGDH BNIP3L OSBP AGPAT4 MLF1 FEM1C RRAS SYT2 ATP13A2 BMP2 MEG3
PPARA PPP2R5B RIPK2 RGCC AREG ARMCX3 FCMR SLC2A3 TGM3 RNF103 ZNF165 PDIA6 PGF LAMP5

Decreased expression (237):
SPDL1, KIF18B, HOXA10, FASTKD1, ARHGAP11A, DEK, BMPR1A, TGFBRAP1, DDX46, DKC1, NHLRC2, ZBED5, TMEM177, TIA1, CSTF1, RBL1, SRSF3, UMPS, ZNF613, BTG2, TRIM14, XPO1, CBX3, MRM2, PSRC1,
CDC7, DCLRE1A, IL12B, DDX23, GEMIN4, CTPS1, PRKD3, GTF3C2, TAS2R10, CSE1L, JADE2, ZMYM1, ZMYM3, POLD3, TNIP3, HNRNPR, PART1, RBMX, HNRNPD, UBP1, MOB1A, EXO5, ICE2, ZNF174, KLHL23,
FEN1, MCMBP, RAD54B, NIF3L1, KIF11, POLA2, KARS1, WDR82, FOLH1B, RANBP6, ZMYM4, C5orf15, TAF4, FASTKD2, MTMR2, SEPHS1, CDKN2C, RASA1, DCC, CEP152, TMX1, GAL3ST4, METAP1, CCNF, ZNF518A,
HMG20A, SHLD2, CENPN, TUBGCP5, NCAPD3, PSMB5, MRTFB, PRRX1, GTSE1, DNA2, AURKA, TRIP13, ANP32A, CBFB, BICRAL, STARD7, ZBTB20, NAT10, NAA40, ZNF334, HARS2, REV1, IFNG, TTC31, KIF15,
SUPT16H, ZNF692, SRSF7, BUB1B, ZFP64, MRS2, NDUFAF7, GRM8, TERF1, METTL17, SMAD6, KIF2A, DHX15, LARS2, KRTAP5-9, SUV39H2, TOE1, MTNAP1, HEATR3, NEMF, GINS1, ALG8, WDHD1, TRAF5, TLE2,
RNF8, ZNF492, SEPTIN7, FAM135A, PCDHA9, PAXIP1, SOCS5, BARD1, PPP4R1, TDP1, CEP192, ABCE1, ZFP69B, DPPA4, POLR3B, PBX1, TMA16, MCM6, TRMT61B, POLR3K, RASSF8, ZNF287, CBFA2T2, PLK1, ACTR8,
UQCRB, PRORP, RTCB, SLC22A3, DYNLT1, DMXL1, ATRX, SERBP1, PLA2R1, KDM8, GPATCH4, FAM111A, RCC1L, MMACHC, R3HDM1, AFDN-DT, FOXM1, NSD1, MPHOSPH9, AP5M1, CDK5RAP1, MRPS14, TRIAP1, MTRF1L, KCND1,
KIF23, IPO9, DDX17, GRSF1, USH2A, ZNF638, SNRNP35, ROCK2, LPA, CLSPN, KCNJ10, GCM2, ATP5F1A, RAN, PHACTR2, THNSL1, ZNF391, CEP295, STAG1, PRR16, ITSN1, DNAJB12, C9orf40, LCMT2, ANO2,
TRMT13, ZBED1, PFN2, KNOP1, TMPRSS15, BCKDHB, AGBL3, STAMBPL1, VHL, SGSM2, ZNF180, QTRT2, KLF3-AS1, SYNRG, RCOR3, NUP54, NF1, NUP155, PTDSS1, TFEC, TTI1, RFX7, PNISR, TSKU, YTHDC2,
NUP43, UBE2Z, GLMN, DOLK, MEIS2, TIMCC, TRAPPC11, HES1, EMSY, ADGB, PRPF40A, MSL1

Set: BRD-K22694513
